RXRG knockdown 96h A375
Homo sapiens, Enrichr library L1000 Kinase and GPCR Perturbations

Set type: genes differentially expressed after knockdown, knockout, mutation or overexpression of the named gene
Resource: https://clue.io/

Up-regulated or higher (300):
VPS50, RBM4B, VCAN, NMBR, MFN2, HERC4, CYP2B6, TSSK1B, MDM4, SLC16A1, PSG6, KIAA0087, SMIM8, SLC17A2, IFNA14, ARK2N, CDV3, PJA2, TAPT1, GATA3, TM2D1, RINT1, FURIN, IFNA16, NAB1,
SYCE1L, CEPT1, OR2B2, AZGP1P1, TRIM23, ZNF423, METTL1, ZNF764, SIGLEC7, MYC, ZNF550, KLHL23, NAGK, MMP8, CDH16, TTC12, CD28, SPPL2B, IFT122, CTAGE11P, PGGT1B, LPAR2, SH3BP4, BFSP2, PECR,
MUC6, ZNF571, MGC2889, OSBP, SNAPC4, KANSL1L, SNAPC3, TBX1, DBF4B, MORC3, VPS26C, ENPP1, ZNF117, KRTAP4-7, WDR76, ZFYVE21, OR7C1, RPL36A, RCBTB1, PTPRR, WEE1, PLCB1, GNG13, GK2, RRAGA,
RECK, PRO2964, RAD50, MYL12A, PGCKA1, PIN4, ZNF41, ATP6V1F, H2AP, DDX42, SEC14L3, MC3R, NPBWR2, NKX3-2, SIKE1, GPR15, APOOL, PSG9, CERNA1, CYP11B1, AFF1, ZNF79, CMKLR2, TTC17, ZDHHC17,
ASPH, PTGFR, LOC100130331, SPRR3, EXOC5, VN1R1, TRPC6, ADAM10, BCAP29, CST2, PCMT1, CLK3, ZNF343, SMNDC1, ATG12, PTPN11, ADGRV1, SUV39H2, BTN2A1, NRG1, IL3, EVX1, FHOD3, ITGB1, FECH,
RARS2, SMIM2, MT1G, SQOR, PCDHGA11, SPIN2A, ZNF345, SLITRK3, SLC25A30, PSG11, OR12D3, RASGRP2, MTA2, DOP1B, TRAP1, CT62, RDX, SLC1A4, RBM48, TMEM230, LMBR1L, ALK, PIK3R4, ZNF154, POU6F1,
DLX2, NEK3, LINC00588, STAG3L4, IFNGR2, IRF5, SP2, CEBPA, AGGF1, ADAMTS6, MTNAP1, CHRM2, PPP3R1, ZNF227, CDADC1, LARP6, STAM2, MAGIX, GOLT1B, IL17A, PDC, RPS2P45, RPS6, TRPC7, LOC400084,
KIF5C, PHOX2B, RPS14, PLSCR2, CASP2, TMEM74B, MTNR1A, PRLR, H2AC15, DAPP1, DOCK3, NUFIP1, KIAA1661, MMP27, MYO7B, VPS52, DST, PCDHA6, ZCCHC4, HR44, C5, EPHA5, RBMXL2, TAS2R14, GTPBP10,
ADGRB2, BCL2A1, ZKSCAN5, HS3ST3B1, ZNF215, ABCA11P, HCN4, KCND3, RFC1, SMG7-AS1, RSPH14, ZNF202, TIAM2, HLCS, SLC16A6, IL4, EIF4EBP2, CALCR, C16orf95, GPD2, PCDHA3, ONECUT1, OR2B6, EPB41, DDC,
SNRPC, GPR35, TLR3, CCDC33, GAL3ST4, NFYA, UBAP2, RREB1, GPR50, CDK11A, DKFZP434C153, STK38L, VPS11, RHCE, RNF17, AP4M1, CYP2F1, EDA, PLA2R1, PDYN, CNOT4, LLPH, STRN3, FAM135A, DIAPH3,
FAM163A, PHF3, ADGB, CAPN11, CSNK1A1, STIM1, BTRC, DSTNP2, IL23A, SAYSD1, GPN3, MAPK1IP1L, GADD45A, ACSL4, RPL10A, RELA, COLEC10, HUS1, MBTD1, USP29, PRKG1, SERPINA5, LILRA5, LCP2, SLC2A4,
PRO2012, DRC4, PELI1, TUSC2, HNF4A, CCDC15, GOSR2, YIPF4, MYH3, GHR, SPAM1, MAK, POFUT2, FGF5, PCDHA2, EHD1, C10orf88, GRIP1, FAT1, BET1, KCNV2, DDIT3, LYZL6, ZNF695, ANXA2P1

Down-regulated or lower (300):
ABCA6, ABCB6, ABL2, ADAM8, ADGRE3, AHI1, ALAS1, ANO10, ANP32A, ANP32CP, ASIC3, ASMT, ASMTL-AS1, ATF7IP, ATP5PO, AUNIP, AUP1, BMP8B, BTN2A3P, C1QBP, C5orf15, C6orf47, CABIN1, CADM4, CAMK2G,
CCDC82, CCL24, CEP192, CHRNA10, CHRNA4, CIZ1, CLCN2, CLSTN3, COX10, COX5A, CPLANE2, CRHR2, CRYGC, CSNK1G1, CYB5R4, DCAF6, DDX51, DEAF1, DENND4C, DNAJC8, DOCK6, DRD4, DTNB, DUSP13B, DUX4L8,
ELAC2, EMC9, ENOX2, EPN1, EPS15, ERMP1, EXD2, FAM3A, FAM66D, FARS2, FBP2, FBXO21, FBXW7, FDPS, FGF23, FGF3, FHL3, FKBP6, FNBP1, GAS8-AS1, GDF11, GEMIN6, GGA3, GJA3, GLDC,
GLS, GNL3LP1, GOLGB1, GPATCH4, GPR18, GPRC5B, GSK3A, GTF2IRD1, HCFC1, HDAC7, HDGFL3, HLA-DRB6, HOMER1, HOXB3, HPS4, HRH3, IDE, IKZF4, IL12RB1, ING3, ITSN1, JADE2, JRK, KBTBD4, KCNB2,
KCNC2, KCNG1, KCNG2, KCNN1, KDM8, KIAA0586, KIF1A, KIF1B, KIR2DL2, KISS1, KLHL35, KLKB1, KMT2D, KSR1, LARP1, LHX5, LNPEP, LOC100507284, LOC254896, LOC440792, LPCAT3, LRRC41, LZTS1, MACROD1, MAP2K5,
MAP2K7, MAP4, MAPKAP1, MAST2, MCM3, METTL17, MIF, MOS, MPDU1, MRPL13, MRPS14, MRTFA, MTDH, MTMR12, MTSS2, MYH7B, NCLN, NCOR2, NDUFA9, NECAB3, NECTIN1, NHERF2, NIPA2, NIPSNAP1, NOCT,
NPPA, NR2F2, NSD1, OBP2A, OBSL1, OCEL1, OR10C1, OSBPL2, OSBPL7, P3H3, PAGE4, PAX3, PBX2, PCDHB12, PCDHB6, PCDHGB5, PCYT1B, PDCD2, PDE6A, PDIA5, PDK3, PDLIM7, PDX1, PELP1, PGAP2,
PGS1, PHKA2, PI4KB, PIDD1, PKMYT1, PLEKHA5, PLEKHG3, PLIN2, PNPLA6, POLG, PPARD, PPP1CC, PPP1R26, PPP1R2C, PPP3CC, PRKAR1B, PRKD2, PSEN2, PSPN, PTGIS, PTMS, PYY2, QPCTL, RAB3D, RABGGTA,
RAP2B, RCE1, RDH8, RFX7, RGS6, RHBDD3, RMND5B, RNF31, RPL15, RPL19, RPL21, RPL22, RPL23A, RPL32, RPL41, RPLP0, RPLP1, RPS18, RTL8A, RUNX2, SARS2, SEL1L3, SEPTIN9, SETD2, SGTA,
SHB, SLC15A2, SLC24A1, SLC25A28, SLC26A6, SLC30A3, SLC5A5, SLC67A2, SLC9A2, SLC9A3, SLC9A7, SLCO5A1, SMPD1, SNTB2, SNX7, SP1, SPCS1, SPHK2, SRC, SSTR4, STAT3, STRN, STUM, SULT4A1, SUMO1,
SUPT7L, SYDE1, SYNE2, SYNGR4, TBC1D10B, TBL1Y, TCOF1, TENT4A, TFCP2, THAP12, THAP3, TMEM238L, TOP3A, TPSG1, TRIM3, TRIM37, TRPM8, TSPO2, TSR3, TTBK2, TTC38, TUBG2, TUBGCP2, TXN2, UBTD1,
UCN, UCP3, UIMC1, VAMP2, VAMP5, VIM, VPS33B, VWA7, WDR62, WRAP53, WSCD1, WSCD2, YBX3, ZBTB7A, ZDHHC3, ZIC4, ZKSCAN7, ZNF224, ZNF335, ZNF639, ZNF710, ZNF787, ZSWIM8, ZWILCH, ZZEF1
